Organism: Homo sapiens
Source: Harmonizome dataset LINCS L1000 CMAP Chemical Perturbation Consensus Signatures
Set type: small molecule perturbation
Association: gene-small molecule associations by differential expression of gene following small molecule perturbation
Measurement: gene expression by L1000 assay

Increased expression (173):
CXCL2, FASTK, CIRBP, PARL, FPGS, MPG, CXCL3, STAMBP, TRAPPC3, TOR3A, POLR2H, RAB31, RUSF1, CXCL8, ZMYM1, TM4SF20, RALGDS, NELFB, EN2, FAM149B1, NDRG2, CBX3, IGF2BP3, TMEM106B, G0S2,
ZNF785, GINS2, NSL1, EXOSC9, NUP54, CCDC85B, SLC25A24, ZNF226, SNX2, MAGOHB, PPIE, HFE, CLDN5, SNAPC1, GNG10, C17orf75, ICA1, LZTFL1, DNAJC24, RNASE1, UTP14A, CDK10, KLHDC4, ETV1, RNF7,
MRTFB, CHKB, EMC6, UBE2I, GABRR2, MAPK8IP3, CREBL2, APOA4, EIF2B5, ANXA7, ICE2, ATRAID, NHLRC2, RXRB, SLC25A11, S100A13, MLX, SNX6, ATPAF2, ABHD17A, NEUROD1, TCEAL1, CCNB2, TXNRD3, CXCL1,
SURF1, NFU1, GNG11, HNMT, FBXL15, CST8, SCAND1, H1-10, TMEM106C, OR1G1, TRIP13, MRPL20, PPP4C, HEMK1, ECT2, TIA1, ELSPBP1, PIMREG, MACROD1, METTL22, ULK2, GTPBP8, NDUFA9, WTAP, LSM6,
TLE2, EGFL7, ABHD10, AIRIM, ZIC1, CDK1, NUCKS1, LRCH3, MRPL52, TMEM223, TMT1A, AAGAB, MYO19, DIO3, IL6, PBX1, NUDT1, VSIG10, RFC4, MRS2, MANEA, MMP9, CDC7, DMBT1, DUS2,
AGGF1, ACTR1B, RPA3, CA11, CNTN1, ZW10, DPM3, CRTAM, TWF2, REX1BD, PRKAG1, CPS1, VIPAS39, ARPC5L, NFE2L2, LPAR2, NDFIP1, FZD1, P4HA1, PCDHA9, ANAPC2, OLFM4, C1orf54, IGFBP1, DEFA5,
HAUS4, CXCL6, GALNT11, ZWINT, ING4, CRTAP, RORC, MTG1, PKDREJ, IRAK4, PTGFR, C1R, PROX1, ADORA1, TMBIM4, GABRA6, FERMT2, SPAG16, CYP2A13, FPR1, MTHFR, GPD1, MRPL2

Decreased expression (192):
RASGRP3, IQGAP1, SLC7A1, KCNAB2, ACLY, PROSER1, HNRNPAB, HLA-A, UBAP2, CDKN1A, SEC31A, HLA-DQA1, TADA2A, CDK7, TAF4B, CANX, HABP4, IARS1, SPTBN5, HLA-B, ATP2A2, TOP1, PPP2CA, HSD17B4, LARP1,
PRDX6, CD74, DOCK2, CDK5R2, RUNDC3B, GNAS, FAF2, FAM120A, IFIH1, FHOD3, RPGR, STK24, SLC15A3, ALAD, XPO7, HLA-F, CARD8, FRY, RACK1, TARS1, S100A10, GLUD2, PNOC, ASAP1, FAU,
ATP5F1B, HSPA9, DTX4, TRIP12, CLIC4, XRCC5, PTTG1IP, PARP4, GPR4, MYOF, PIEZO2, DHCR24, SORBS1, FLT1, PARD3, ANKHD1, KLHL21, EPRS1, SYNE3, NPM1, SLC35D1, TESMIN, ANXA5, ADAR, OAS2,
CCNA1, RAPGEF2, HLA-DRB1, PABPC3, CCNG1, CYP2J2, ASMTL, IL2RG, RAB3B, AP3B1, ARHGAP32, CCT2, AP3B2, CDKN2A, KANK1, PALMD, HLA-E, TCEA1, WNK1, OAS1, GDF15, NQO2, TXN, UBR5, SLC47A1,
ATXN7, CLDN10, TBC1D9B, RAPGEF4, XPC, BICD2, CDCA4, DNAJA1, MYCBP2, PRDX1, ZC3HAV1, GFRA3, SCD, AHNAK, CDC14A, IK, HMGB1, MX2, TRIM22, MX1, HMOX1, HSPA12A, SLC16A1, IGBP1, ST6GAL1,
HUWE1, ZFAND5, ARF1, DMD, CUL3, PPT2, MICA, TCP1, PIP4K2A, ARFGEF1, TFG, SLC17A3, KCNA3, CHD7, VWA8, EIF6, B3GNT2, SCTR, TJP2, AARS1, CELSR1, NEFM, HIGD2A, HLA-DRA, METAP2,
YWHAZ, PSG3, SKAP1, ANKS1B, REC8, EGOT, LRRC59, KCNE4, RRP1B, UPF2, CHST15, FZD4, PCSK6, FBXL7, GPR75, USP34, OAS3, ATXN1, SYBU, RNF10, AQR, MARK4, ADAMTSL3, MCCC2, RARS1,
SCRN1, ECPAS, MLEC, CDK2, CFAP44, TSPY1, EIF5B, HSPH1, MTFR1, HSP90AB1, SLC17A1, NPC1, ACSBG1, HBS1L, CPSF6, PLP1, BCL11A

Gene list: BRD-K64264263
